Organism: Homo sapiens
Source: CM4AI KOLF21J CRISPRi Gene Perturbation Atlas, Harmonizome

Up-regulated genes (259):
ABCA12, PCDHGC3, ANTXRL, EXOC3L1, OR10A2, TCF20, PRSS27, SLC5A9, KLRK1, RNASEH2C, OSTN, APOL1, SAP30, ENTPD8, CALHM6, H3-3A, STYXL2, CRLF2, MAGEB1, SLC35F2, SYNPO, H4C12, CYP3A7, TRAF3IP3, SPAG16,
ANKRD61, AKR1D1, VPREB3, PEX12, LPAR1, PSMD6, CREG2, TPSD1, FUS, ARHGAP40, GYPC, SPATA9, SLC5A2, MMP21, GFI1B, BCO1, MEIS1, MPHOSPH8, ACTN2, SIGLEC9, ESD, LRRC32, SERPINF2, SLC4A1, ZACN,
BAHCC1, MAPK11, ELOVL3, PPP1R27, PSTPIP1, SDR16C5, SRGN, CTSF, SRSF4, DEPP1, GJB3, BPIFA3, PRSS22, HRH4, ZFP3, GPX2, CD8A, CHL1, GATA4, KIF3C, STMND1, LRTM3, SHOX, TMEM176A, GOLGA8K,
GRAPL, PDILT, TDRD1, TAFA3, ZAP70, C1GALT1C1L, DOC2B, SPATA32, EDF1, UMOD, GPR65, CNOT2, PCDHA2, IRAG2, CFAP65, AVP, XKR9, FBXO15, ZNF76, FAM228A, PRSS33, LOC124906010, PCARE, SLC9C2, USP16,
SCNN1A, EIF2S3B, IL21R, TLR2, SMIM22, CBX5, AMER3, CLEC1B, CCDC154, BSND, MAN2B1, SLC6A20, ZNF512B, VASH2, EMC1, C9orf43, CFAP46, FSHR, GIPR, CD48, SPAAR, PRR23A, ZNF556, MC1R, STC1,
ITGB7, SYNE3, SLC30A1, ZNF70, FCGR2B, EN1, ACOT12, MBLAC1, CLRN1, NISCH, LDLRAP1, LTBP2, POU2AF1, TFEB, NRIP2, IQCN, ANKS3, FAM107A, IQCC, NTSR1, DACH1, OOSP1, PSME3, NPIPB15, VWA7,
KRT3, TLDC2, PLGLB1, LILRB3, TEAD1, PIH1D2, ZIC4, RLN1, TBC1D28, CATSPERZ, PRCD, SPDYE8, EYA1, TCEAL1, SPINK1, ANXA1, GAD1, TGM6, INSRR, FITM1, AOAH, OR10G3, TEX48, SHC2, C7orf33,
ZWILCH, DNAH2, RBFA, YWHAE, SPINT4, NPIPA1, HAPLN1, RPS5, NIBAN3, CD300LF, LY6K, EPHB3, SMIM17, SMIM23, FCRL5, NUDT18, BRINP2, CNR2, CUL2, NAPSA, AKR1A1, ASAH2, RBM44, SMARCA1, TBX3,
PAX7, PTGS1, YPEL3, AK8, FBXO22, GRK7, LRCH4, CLEC4D, SLC43A1, ARL10, LGI1, ANAPC4, C11orf42, HBZ, GATA5, PPIH, SPACDR, GMNC, GCOM1, APOL6, MACIR, SHISA8, IMP3, ABCG4, NKX3-1,
ATP13A4, CXCL2, FRRS1, RCHY1, DYDC1, HDAC2, BMP8A, TNFSF12, KLRG2, CD27, EOMES, ABCC9, MINAR2, CD209, RSPH1, ZNF841, RBM39, NUP37, CRYGB, LYSMD2, GPAT2, LRG1, DERPC, ZNF148, CDH17,
GAGE10, FAM135B, DLX1, IMPG1, TIPE2, C18orf63, GPR52, CRYBB2, PNOC

Silenced gene: SETD1B
